BRD-K31912990_-666_MCF7_6.0_h_10.0_um
Homo sapiens, Harmonizome dataset LINCS L1000 CMAP Signatures of Differentially Expressed Genes for Small Molecules

Set type: small molecule perturbation
Association: gene-small molecule associations by differential expression of gene following small molecule perturbation
Measurement: gene expression by L1000 assay

Increased expression (63):
1060P11.3, ADAMTS1, ALDH2, ARG2, ARHGEF2, ASNS, ATF4, ATP6V1D, CCL20, CFD, CRISPLD2, CTH, CYP1B1, DNAJB9, DUSP5, EAF2, EDEM1, FADS1, FKBP14, FOSB, FOXO3, GADD45A, GADD45B, GARS1, GCH1,
GFPT1, GLRX, HMGCR, HMGCS1, ICAM1, IDI1, IFI6, IFRD1, INSIG1, KCTD5, LDLR, LPIN1, MAGEB2, MSMO1, NANS, NFIL3, PJA2, PSAT1, RAD9A, SAT1, SCD, SERPINE2, SLC2A6, SLC5A6, SNHG32,
SOX9, TARS1, TIPARP, TNFRSF10B, TNFRSF12A, TSPYL2, TUFT1, TWF2, TXNIP, TXNL4B, VIM, WIPI1, YARS1

Decreased expression (39):
APBB2 ATF5 BAD BGN BMP2 CA12 CA2 CAT CCND1 CD93 COL3A1 COL4A5 CPA3 CRYAB CSRP2 CXCL9 FABP4 FASTKD5 FCER1A GAL GJA1 GPM6B KRT14 KRT5 MECOM
NPY1R PDZK1 PFN2 PLK1 POSTN PPIF PRR7 RGS5 SLC6A8 TACSTD2 TCF4 TUSC3 TWIST1 VWF
